CRCGN011_HEPG2_24H:E15
Homo sapiens, Harmonizome dataset Carcinogenome Chemical Perturbation Carcinogenicity Signatures

hydrazine sulfate 10.0 um perturbation at 24 h in HEPG2 (Carcinogenome)

Set type: small molecule perturbation
Association: gene-small molecule perturbation associations by differential expression of gene following small molecule perturbation
Measurement: gene expression by L1000 assay

Increased expression (42):
- GPATCH8 (G-patch domain containing 8)
- MAMLD1 (mastermind like domain containing 1)
- UBQLN2 (ubiquilin 2)
- NR1H2 (nuclear receptor subfamily 1 group H member 2)
- NUDT9 (nudix hydrolase 9)
- CBR3 (carbonyl reductase 3)
- SNAP25 (synaptosome associated protein 25)
- MLLT11 (MLLT11 transcription factor 7 cofactor)
- GPER1 (G protein-coupled estrogen receptor 1)
- XPNPEP1 (X-prolyl aminopeptidase 1)
- CEP57 (centrosomal protein 57)
- CCL2 (C-C motif chemokine ligand 2)
- EVL (Enah/Vasp-like)
- NMU (neuromedin U)
- EPN2 (epsin 2)
- PRR15L (proline rich 15 like)
- GATA3 (GATA binding protein 3)
- SSBP2 (single stranded DNA binding protein 2)
- MAP3K4 (mitogen-activated protein kinase kinase kinase 4)
- CHEK2 (checkpoint kinase 2)
- UBE2L6 (ubiquitin conjugating enzyme E2 L6)
- RPS9 (ribosomal protein S9)
- SERPINA7 (serpin family A member 7)
- PABPC4 (poly(A) binding protein cytoplasmic 4)
- ITGA10 (integrin subunit alpha 10)
- DNAJC4 (DnaJ heat shock protein family (Hsp40) member C4)
- RPL18 (ribosomal protein L18)
- PKN1 (protein kinase N1)
- TRIM13 (tripartite motif containing 13)
- SERPINB1 (serpin family B member 1)
- FCHO1 (FCH and mu domain containing endocytic adaptor 1)
- USP13 (ubiquitin specific peptidase 13)
- EDN1 (endothelin 1)
- COPS7B (COP9 signalosome subunit 7B)
- XYLT1 (xylosyltransferase 1)
- BPHL (biphenyl hydrolase like)
- RPL21 (ribosomal protein L21)
- RPL8 (ribosomal protein L8)
- RPL19 (ribosomal protein L19)
- CORO1A (coronin 1A)
- EIF3H (eukaryotic translation initiation factor 3 subunit H)
- PMM2 (phosphomannomutase 2)

Decreased expression (28):
ST6GALNAC2, TRIB3, KDM3A, ABCB6, PCNA, THAP11, LDHD, DNM1L, FGFR4, CCNB2, SLC35F2, NGRN, RALA, GIPC1, SNX11, MAPK13, ITGB1BP1, CDC25B, RNF167, HLA-DMA, HMG20B, PDZD2, TMEM106C, AKTIP, MAGEC1,
HS1BP3, SCCPDH, PLPP1
